# BE-77-XF69_0.1uM

Organism: Homo sapiens
Source: Harmonizome dataset NIBR DRUG-seq U2OS MoA Box Gene Expression Profiles
Set type: drug perturbation
Association: gene-drug perturbation associations by differential expression of gene following drug perturbation
Measurement: gene expression by RNA-seq

Dose=0.1uM (Novartis)

Increased expression (6):
TMEM258 TZMP1 FAU PFDN5 UFD1 S100A11
